Set: CPC009 VCAP 24H-BRD-K19724398-10.0
Species: Homo sapiens
Database: Enrichr library LINCS L1000 Chem Pert
Set type: genes differentially expressed after treatment with a drug or compound
Resource: https://clue.io/

Up-regulated or higher (179):
AASS, ABCC8, ACAA2, ADH5, ADRA1A, ADRB3, AGRN, AHCYL2, AICDA, AIRIM, AKR7A2, AMDHD2, AMZ2, ANKRA2, APLNR, APMAP, APOBEC3G, APOC1, APOE, ARHGAP6, ARL4C, ASPH, ATP5MJ, AURKA, BAP1,
BCAP29, BCL7C, BLNK, BLOC1S1, BMP3, BUB1, C11orf71, C2orf68, C2orf72, C6orf62, CA5BP1, CACNA1D, CACNB2, CACTIN, CAPN10, CAPRIN1, CAV1, CBLL1, CBX3, CCDC144A, CCDC59, CCKBR, CCNA1, CCNA2, CCND2,
CCR3, CD36, CD40, CD59, CDC14B, CDK13, CDKN2A, CEP104, CEP97, CHAF1A, CHIC2, CHMP6, CLASP2, CLCN4, CNNM3, COL2A1, CYP2A7, DAG1, DCAF11, DCAF4, DCLK1, DDX4, DHRS12, DMPK, DNAH3,
DUSP7, DYNC1LI1, DYNC1LI2, EBP, EDEM3, EFCAB11, EFR3B, EI24, EPAS1, ESYT1, ETAA1, ETV2, FAM174C, FAM182B, FAM53C, FBXL14, FBXO24, FUBP1, GADD45A, GAPDH, GDF10, GJB3, GNAI3, GRM5, GYS1,
HCG4B, HDGFL3, HEMK1, HESX1, HNRNPH2, HSPA13, HTR5A, ICAM3, IL16, IL6ST, IQGAP1, ITPR1, KAT8, KERA, KHSRP, KLHDC8A, KRT10, LOC100508797, LYRM1, MDN1, MELK, MLLT11, MPIG6B, MRPS16, MSX1,
NALF2, NFKBIA, NOTCH1, NQO2, NR0B1, NR0B2, NR3C1, NR3C2, NRF1, NRTN, NUBP2, OAT, ODR4, OSGIN1, P4HA2, PAGR1, PGM5, PIP, PIP4K2A, PKLR, PKP3, PLPBP, PLS1, PLXNA1, PMM2,
PNP, PPIL2, PPP1R14B, PRCP, PTPRO, PXN, RAD50, RFPL2, RPL18, SLC30A10, SLC35F6, SMC1A, SORBS3, SOX11, SPP1, SYNGR3, SZRD1, TAF1A, TBC1D9B, THAP12, TMCO1, TP53, TRIM13, WASHC3, ZMIZ1,
ZNF783, ZNF79, ZNHIT2, ZNHIT6

Down-regulated or lower (102):
- ABHD2 (abhydrolase domain containing 2, acylglycerol lipase)
- ADCY2 (adenylate cyclase 2)
- ADK (adenosine kinase)
- ADRB2 (adrenoceptor beta 2)
- AGK (acylglycerol kinase)
- AHSG (alpha 2-HS glycoprotein)
- AMH (anti-Mullerian hormone)
- ANGPT2 (angiopoietin 2)
- ANXA2P3 (annexin A2 pseudogene 3)
- APC2 (APC regulator of Wnt signaling pathway 2)
- ARHGAP25 (Rho GTPase activating protein 25)
- ARHGAP35 (Rho GTPase activating protein 35)
- ARID5A (AT-rich interaction domain 5A)
- ARL2BP (ARF like GTPase 2 binding protein)
- ATG2B (autophagy related 2B)
- ATP2A3 (ATPase sarcoplasmic/endoplasmic reticulum Ca2+ transporting 3)
- ATP2C1 (ATPase secretory pathway Ca2+ transporting 1)
- ATP5PO (ATP synthase peripheral stalk subunit OSCP)
- AURKA (aurora kinase A)
- BAHCC1 (BAH domain and coiled-coil containing 1)
- BAZ2A (bromodomain adjacent to zinc finger domain 2A)
- BMP1 (bone morphogenetic protein 1)
- C6 (complement C6)
- CABIN1 (calcineurin binding protein 1)
- CAPN2 (calpain 2)
- CASP2 (caspase 2)
- CD244 (CD244 molecule)
- CDC42 (cell division cycle 42)
- CDHR5 (cadherin related family member 5)
- CDKN1A (cyclin dependent kinase inhibitor 1A)
- CDV3 (CDV3 homolog)
- CETN3 (centrin 3)
- CLCNKB (chloride voltage-gated channel Kb)
- CNTN2 (contactin 2)
- COBLL1 (cordon-bleu WH2 repeat protein like 1)
- CORO1A (coronin 1A)
- CSTF1 (cleavage stimulation factor subunit 1)
- CTSD (cathepsin D)
- CTTN (cortactin)
- CYP1A1 (cytochrome P450 family 1 subfamily A member 1)
- CYP2C9 (cytochrome P450 family 2 subfamily C member 9)
- CYP3A4 (cytochrome P450 family 3 subfamily A member 4)
- DCTN1 (dynactin subunit 1)
- DDR1 (discoidin domain receptor tyrosine kinase 1)
- DOK2 (docking protein 2)
- DPP6 (dipeptidyl peptidase like 6)
- ETV6 (ETS variant transcription factor 6)
- EXD3 (exonuclease 3'-5' domain containing 3)
- EYA2 (EYA transcriptional coactivator and phosphatase 2)
- FBN1 (fibrillin 1)
- FCGR2C (Fc gamma receptor IIc (gene/pseudogene))
- FLJ11292
- FTSJ1 (FtsJ RNA 2'-O-methyltransferase 1)
- GABRQ (gamma-aminobutyric acid type A receptor subunit theta)
- GNA11 (G protein subunit alpha 11)
- GNG5 (G protein subunit gamma 5)
- GPR161 (G protein-coupled receptor 161)
- GTF2A2 (general transcription factor IIA subunit 2)
- HAUS6 (HAUS augmin like complex subunit 6)
- HLA-DRA (major histocompatibility complex, class II, DR alpha)
- HNRNPM (heterogeneous nuclear ribonucleoprotein M)
- HOXD10 (homeobox D10)
- HR44
- HSPA1A (heat shock protein family A (Hsp70) member 1A)
- ICA1 (islet cell autoantigen 1)
- IDS (iduronate 2-sulfatase)
- IGFALS (insulin like growth factor binding protein acid labile subunit)
- ILRUN (inflammation and lipid regulator with UBA-like and NBR1-like domains)
- ITGB4 (integrin subunit beta 4)
- ITSN1 (intersectin 1)
- JADE2 (jade family PHD finger 2)
- LINC00652 (long independently transcribed non-coding RNA 652)
- LINC01565 (long independently transcribed non-coding RNA 1565)
- LRRC41 (leucine rich repeat containing 41)
- MACF1 (microtubule actin crosslinking factor 1)
- MAOB (monoamine oxidase B)
- ME2 (malic enzyme 2)
- MTCL1 (microtubule crosslinking factor 1)
- NRG1 (neuregulin 1)
- NRIP1 (nuclear receptor interacting protein 1)
- OLFML2B (olfactomedin like 2B)
- P3H2 (prolyl 3-hydroxylase 2)
- PIK3R3 (phosphoinositide-3-kinase regulatory subunit 3)
- PPIA (peptidylprolyl isomerase A)
- RAB3A (RAB3A, member RAS oncogene family)
- RIDA (reactive intermediate imine deaminase A)
- SCAND1 (SCAN domain containing 1)
- SLC19A3 (solute carrier family 19 member 3)
- SLC39A8 (solute carrier family 39 member 8)
- SMNDC1 (survival motor neuron domain containing 1)
- SSTR4 (somatostatin receptor 4)
- STAT5B (signal transducer and activator of transcription 5B)
- STXBP2 (syntaxin binding protein 2)
- TATDN2 (TatD DNase domain containing 2)
- TNIP1 (TNFAIP3 interacting protein 1)
- TPD52L2 (TPD52 like 2)
- TRAPPC6A (trafficking protein particle complex subunit 6A)
- UBE3B (ubiquitin protein ligase E3B)
- UBE3C (ubiquitin protein ligase E3C)
- VPS72 (vacuolar protein sorting 72 homolog)
- YJU2 (YJU2 splicing factor homolog)
- ZMYM2 (zinc finger MYM-type containing 2)
